Dinaciclib_NCI-H2347
Homo sapiens, Harmonizome dataset Tahoe Therapeutics Tahoe 100M Perturbation Atlas

Dinaciclib perturbation in NCI-H2347 cell line (Tahoe Therapeutics)

Set type: drug perturbation
Association: gene-drug perturbation associations by differential expression of gene following drug perturbation
Measurement: gene expression by RNA-seq

Increased expression (100):
- PABPC1 (poly(A) binding protein cytoplasmic 1)
- POTEF (POTE ankyrin domain family member F)
- HSP90AA1 (heat shock protein 90 alpha family class A member 1)
- FN1 (fibronectin 1)
- CALM2 (calmodulin 2)
- HMGA1 (high mobility group AT-hook 1)
- NUCKS1 (nuclear casein kinase and cyclin dependent kinase substrate 1)
- DCBLD2 (discoidin, CUB and LCCL domain containing 2)
- HSP90AB1 (heat shock protein 90 alpha family class B member 1)
- EIF4G2 (eukaryotic translation initiation factor 4 gamma 2)
- GAPDH (glyceraldehyde-3-phosphate dehydrogenase)
- TMSB10 (thymosin beta 10)
- MAL2 (mal, T cell differentiation protein 2)
- ASPH (aspartate beta-hydroxylase)
- TOP2A (DNA topoisomerase II alpha)
- EEF2 (eukaryotic translation elongation factor 2)
- FTL (ferritin light chain)
- NPM1 (nucleophosmin 1)
- PLAU (plasminogen activator, urokinase)
- YWHAZ (tyrosine 3-monooxygenase/tryptophan 5-monooxygenase activation protein zeta)
- RPL23 (ribosomal protein L23)
- FTH1 (ferritin heavy chain 1)
- RCAN3 (regulator of calcineurin 3)
- HNRNPA2B1 (heterogeneous nuclear ribonucleoprotein A2/B1)
- BHLHE40 (basic helix-loop-helix family member e40)
- CSDE1 (cold shock domain containing E1)
- RPS12 (ribosomal protein S12)
- CALR (calreticulin)
- CCND1 (cyclin D1)
- TMBIM6 (transmembrane BAX inhibitor motif containing 6)
- RPL7 (ribosomal protein L7)
- RPS3 (ribosomal protein S3)
- YBX1 (Y-box binding protein 1)
- TPM3 (tropomyosin 3)
- P4HB (prolyl 4-hydroxylase subunit beta)
- RPL32 (ribosomal protein L32)
- RPS6 (ribosomal protein S6)
- MAP1B (microtubule associated protein 1B)
- CAPN2 (calpain 2)
- HMGN2 (high mobility group nucleosomal binding domain 2)
- SCEL (sciellin)
- PCBP2 (poly(rC) binding protein 2)
- MSN (moesin)
- HDGF (heparin binding growth factor)
- PTP4A2 (protein tyrosine phosphatase 4A2)
- RPL3 (ribosomal protein L3)
- RPL8 (ribosomal protein L8)
- ZC3H3 (zinc finger CCCH-type containing 3)
- G0S2 (G0/G1 switch 2)
- KRT7 (keratin 7)
- MT2A (metallothionein 2A)
- LDHB (lactate dehydrogenase B)
- PEG10 (paternally expressed 10)
- HSPD1 (heat shock protein family D (Hsp60) member 1)
- PTMA (prothymosin alpha)
- RPS2 (ribosomal protein S2)
- ADAM9 (ADAM metallopeptidase domain 9)
- RPS23 (ribosomal protein S23)
- RPLP2 (ribosomal protein lateral stalk subunit P2)
- RPS25 (ribosomal protein S25)
- CD9 (CD9 molecule)
- CAV1 (caveolin 1)
- CALM1 (calmodulin 1)
- EEF1G (eukaryotic translation elongation factor 1 gamma)
- APLP2 (amyloid beta precursor like protein 2)
- TM4SF1 (transmembrane 4 L six family member 1)
- RPL35A (ribosomal protein L35a)
- RPL4 (ribosomal protein L4)
- PERP (p53 apoptosis effector related to PMP22)
- AXL (AXL receptor tyrosine kinase)
- SET (SET nuclear proto-oncogene)
- SPTBN1 (spectrin beta, non-erythrocytic 1)
- ANXA2 (annexin A2)
- NBDY (negative regulator of P-body association)
- RPS17 (ribosomal protein S17)
- CBX3 (chromobox 3)
- RPS13 (ribosomal protein S13)
- NUDC (nuclear distribution C, dynein complex regulator)
- RPL15 (ribosomal protein L15)
- RPL37A (ribosomal protein L37a)
- RACK1 (receptor for activated C kinase 1)
- FOSL1 (FOS like 1, AP-1 transcription factor subunit)
- NT5E (5'-nucleotidase ecto)
- CALU (calumenin)
- PEA15 (proliferation and apoptosis adaptor protein 15)
- RPL5 (ribosomal protein L5)
- RPL27 (ribosomal protein L27)
- SCD (stearoyl-CoA desaturase)
- EREG (epiregulin)
- SLC38A1 (solute carrier family 38 member 1)
- RPL9 (ribosomal protein L9)
- LUC7L3 (LUC7 like 3 pre-mRNA splicing factor)
- COX7C (cytochrome c oxidase subunit 7C)
- TMEM123 (transmembrane protein 123)
- PSMD2 (proteasome 26S subunit ubiquitin receptor, non-ATPase 2)
- GALNT5 (polypeptide N-acetylgalactosaminyltransferase 5)
- TPM4 (tropomyosin 4)
- TMED10 (transmembrane p24 trafficking protein 10)
- CCT6A (chaperonin containing TCP1 subunit 6A)
- POLD3 (DNA polymerase delta 3, accessory subunit)

Decreased expression (100):
- FNDC3B (fibronectin type III domain containing 3B)
- SAMD4A (sterile alpha motif domain containing 4A)
- LPP (LIM domain containing preferred translocation partner in lipoma)
- EXT1 (exostosin glycosyltransferase 1)
- GRB10 (growth factor receptor bound protein 10)
- TRIO (trio Rho guanine nucleotide exchange factor)
- EFNA5 (ephrin A5)
- HSPA5 (heat shock protein family A (Hsp70) member 5)
- NDRG1 (N-myc downstream regulated 1)
- ZSWIM6 (zinc finger SWIM-type containing 6)
- ITGA2 (integrin subunit alpha 2)
- LIMCH1 (LIM and calponin homology domains 1)
- PTK2 (protein tyrosine kinase 2)
- ERBIN (erbb2 interacting protein)
- ACTG1 (actin gamma 1)
- AKAP13 (A-kinase anchoring protein 13)
- PARP14 (poly(ADP-ribose) polymerase family member 14)
- GBE1 (1,4-alpha-glucan branching enzyme 1)
- PDLIM5 (PDZ and LIM domain 5)
- NAV2 (neuron navigator 2)
- ZFAND3 (zinc finger AN1-type containing 3)
- ELL2 (elongation factor for RNA polymerase II 2)
- RCOR1 (REST corepressor 1)
- TSC22D2 (TSC22 domain family member 2)
- FBXO32 (F-box protein 32)
- MYO6 (myosin VI)
- DTNA (dystrobrevin alpha)
- SMURF1 (SMAD specific E3 ubiquitin protein ligase 1)
- CTBP2 (C-terminal binding protein 2)
- WSB1 (WD repeat and SOCS box containing 1)
- ABTB2 (ankyrin repeat and BTB domain containing 2)
- HSP90B1 (heat shock protein 90 beta family member 1)
- MYO1E (myosin IE)
- PARD3 (par-3 family cell polarity regulator)
- RICTOR (RPTOR independent companion of MTOR complex 2)
- NIPBL (NIPBL cohesin loading factor)
- GOLGA4 (golgin A4)
- ARID4B (AT-rich interaction domain 4B)
- PLOD2 (procollagen-lysine,2-oxoglutarate 5-dioxygenase 2)
- FHIP1A (FHF complex subunit HOOK interacting protein 1A)
- MICAL3 (microtubule associated monooxygenase, calponin and LIM domain containing 3)
- FNIP1 (folliculin interacting protein 1)
- RNF213 (ring finger protein 213)
- RAI14 (retinoic acid induced 14)
- AP3B1 (adaptor related protein complex 3 subunit beta 1)
- FAM13A (family with sequence similarity 13 member A)
- VCL (vinculin)
- SH3KBP1 (SH3 domain containing kinase binding protein 1)
- STRN3 (striatin 3)
- ARHGEF3 (Rho guanine nucleotide exchange factor 3)
- STAT1 (signal transducer and activator of transcription 1)
- ARIH1 (ariadne RBR E3 ubiquitin protein ligase 1)
- TANC2 (tetratricopeptide repeat, ankyrin repeat and coiled-coil containing 2)
- MCU (mitochondrial calcium uniporter)
- UBE2H (ubiquitin conjugating enzyme E2 H)
- ERRFI1 (ERBB receptor feedback inhibitor 1)
- KDM3A (lysine demethylase 3A)
- CEP350 (centrosomal protein 350)
- MBOAT2 (membrane bound glycerophospholipid O-acyltransferase 2)
- RASA2 (RAS p21 protein activator 2)
- KDM5B (lysine demethylase 5B)
- MEF2A (myocyte enhancer factor 2A)
- GOLGB1 (golgin B1)
- SMAD3 (SMAD family member 3)
- MARCHF6 (membrane associated ring-CH-type finger 6)
- P4HA1 (prolyl 4-hydroxylase subunit alpha 1)
- CERT1 (ceramide transporter 1)
- NPEPPS (aminopeptidase puromycin sensitive)
- DSCAM (DS cell adhesion molecule)
- CTNNA1 (catenin alpha 1)
- ANKHD1 (ankyrin repeat and KH domain containing 1)
- IFI16 (interferon gamma inducible protein 16)
- SEC31A (SEC31 homolog A, COPII component)
- RBM39 (RNA binding motif protein 39)
- NF1 (neurofibromin 1)
- JMJD1C (jumonji domain containing 1C)
- USP53 (ubiquitin specific peptidase 53)
- RAB11FIP1 (RAB11 family interacting protein 1)
- CTNND1 (catenin delta 1)
- ARHGAP5 (Rho GTPase activating protein 5)
- KMT2C (lysine methyltransferase 2C)
- PGBD5 (piggyBac transposable element derived 5)
- ABL2 (ABL proto-oncogene 2, non-receptor tyrosine kinase)
- ABCA1 (ATP binding cassette subfamily A member 1)
- ATP11A (ATPase phospholipid transporting 11A)
- FHIT (fragile histidine triad diadenosine triphosphatase)
- MAML2 (mastermind like transcriptional coactivator 2)
- ARHGAP20 (Rho GTPase activating protein 20)
- PPARD (peroxisome proliferator activated receptor delta)
- ATXN1 (ataxin 1)
- RBPJ (recombination signal binding protein for immunoglobulin kappa J region)
- FBXO34 (F-box protein 34)
- ALCAM (activated leukocyte cell adhesion molecule)
- CD2AP (CD2 associated protein)
- PTPN12 (protein tyrosine phosphatase non-receptor type 12)
- SMURF2 (SMAD specific E3 ubiquitin protein ligase 2)
- ITCH (itchy E3 ubiquitin protein ligase)
- BLZF1 (basic leucine zipper nuclear factor 1)
- ANKRD17 (ankyrin repeat domain 17)
- DYRK1A (dual specificity tyrosine phosphorylation regulated kinase 1A)
